# GPR151 knockdown 96h MCF7

Organism: Homo sapiens
Source: Enrichr library L1000 Kinase and GPCR Perturbations
Set type: genes differentially expressed after knockdown, knockout, mutation or overexpression of the named gene
Resource: https://clue.io/

Up-regulated or higher (300):
TREH B9D2 PDE9A RPS6 RAE1 ZBTB7B USP2 PRDM5 GPKOW SLC38A12 CEP164 CYTIP CYP20A1 RPL7 TAF1D PPARG LAMA1 FGF21 SLC10A3 MADD GMPPA SAFB DGUOK CD84 MRPL40
GRIK5 HGH1 EIF3I RARB OR2F1 GFRA2 CACNA1I TRAPPC6A ARSF OCEL1 PADI2 LONRF3 ASH1L KLHL35 ADGRF1 HSPA9 IGLL1 OXT ZIM2 CABP2 GRIN2D SIRPG SLC6A7 SOX1 PTGER1
MMD CRYZ FLCN VNN3P PAX4 POFUT2 ASCL3 KRT17 MT4 GALR2 PHF21A CTAG2 DHX34 CSH2 RXRG MCOLN1 SLC26A1 GFOD1 PRKCZ FFAR3 SCGB1D1 DTX2P1-UPK3BP1-PMS2P11 MAFK CHRM3 NAA11
IGF2-AS NOTCH3 LOC441601 KRT19P2 MAMLD1 MAP7D1 ICAM3 EIF2B5 PAK5 UTP14A AKAP13 PSMB4 ARHGEF38 KRT8P12 HCG9 FOXD2 PGK2 APOO VPREB1 ALX3 PLCB3 NDST3 ZXDC UBL4A GOLGA6A
CA5BP1 SPP1 GPR68 CCNA1 CCDC9 PSME3IP1 ZBTB14 TBR1 CNTFR BRD8 NOP16 TGM2 NDOR1 ACTL7A NOS1 FPGT BTNL3 PCDHA3 ZC3H7B IFT74 MEF2D SIRPB1 MAML3 TSC22D3 RS1
KLF6 CCDC85B SETD6 HOXA11 ZNRF4 RPIA C4BPA RPL23 ZMAT5 ZNF839 LINC03124 UAP1 SCIN KCNA3 H2AC18 LGALS13 XYLB ACACB AP1S1 INSL3 PACSIN3 ADAM18 AIPL1 CIRSR GABRG2
AGPAT4 ZNF35 LRP2BP CERK FOXD3 ZBTB24 VPS9D1 H4C7 BCORL1 FZD8 OPRD1 PALM SUSD6 PARP3 MAU2 BICRAL CHMP1A KCNJ10 GP1BB GPR75 COPS2 ALDOC ZNF696 SIGLEC5 EED
PNMT POLR3G GSTM5 BBS9 MOSPD2 WDR25 TLE6 CD82 KRT35 RPA4 THAP3 LGI2 NKAIN1 MAGEC2 IKZF4 CLDN14 PWP2 RFX1 MRNIP ZFAND6 RBPJ BAG2 IBA57 RXYLT1 MACF1
GGTLC2 NOTCH1 IGSF9B NAGLU KCNQ4 PAQR6 PIWIL2 NKX2-1 SP4 GJD2 MRPS16 GUCA1A PLEKHG3 LENEP POM121L2 RBP4 GATA1 MYRF ASAH1 LOC100506168 PCDHA5 HK2 GUCY2F CFAP74 GLRB
LCN1 TTI2 BPI THRA WSCD2 CENPO ADAP2 TTLL7 TOPBP1 ADARB2 AMELY RBM28 INSIG1 CGREF1 NXPH3 LOC100507424 GNAI1 HOXD9 SGCB HR44 OPN1SW SNAI2 PEX2 FBXO40 ARHGEF2
CCZ1 NOVA2 LOC647070 CRTC1 TMED1 SLC24A2 NBR2 ZNF589 WDR45B KCNJ9 RPS3A TNXB SIT1 KCNH4 DDX49 RAI1 LOC100131532 ADAMTS6 GRIN2B SETD1A OSBPL9 LOC220077 H1-1 KMT2D FAIM
CRYGA BMP6 PPY2P HSD17B11 RTCA ADRA2C CHRNE NCAPH2 LOC440792 CCDC90B MAP3K19 LOC100130741 SAA3P QSER1 PDE1C USE1 ADI1 EMX1 AGFG1 EIF3M ATXN7L1 CLEC3B TJP3 PRKCG HERPUD1

Down-regulated or lower (300):
ABO, ADGRA2, ADH5, ADRA1A, ADRA1B, ADRB3, AFF2, AMPD3, AMT, ANKRD34C, ANKRD53, ANP32A-IT1, AOX1, AP3B1, APEX1, APOC4, ARC, ARMCX2, ASIC4, ATG10, ATP2B3, BCKDK, BMP15, BMP2K, BPNT1,
BPY2, BTBD7, BTN2A3P, C13ORF41, C8A, CADM4, CANT1, CAPN10, CARS1, CCAR2, CCDC28B, CCDC87, CCNB1IP1, CCNT2, CDH20, CDH8, CDKN2B, CDR2, CEMIP2, CENPB, CEP162, CEP43, CHD1L, CISD1, CLIP1,
CNTN1, COL7A1, CPS1-IT1, CRYBA1, CSK, CYP2B7P, CYTH3, DCTN1, DCTN5, DNM1, DPY19L1P1, DRG1, DUOX1, E2F4, EFS, EIF3J, EIF4E, ELOA2, EMC1, EOGT, EPPIN, ESS2, F10, F2RL3, FABP2,
FAM186A, FEM1B, FGF2, FGF5, FHL3, FKRP, FNDC4, FOXE3, FOXF1, FSHR, FZD5, GABPA, GABRA4, GDF11, GIMAP6, GINS1, GLTP, GLYR1, GNL3LP1, GP6, HACD3, HCRTR2, HDGFL3, HERC3, HESX1,
HEXA-AS1, HMG20B, HNRNPUL2, HTR1D, HTR3B, IFNA10, IFNA14, IFNA4, IFNA7, IFT46, IL3, IMPG1, INPP5E, ISCA1, ITGB1BP2, ITGB5, JPT2, KCMF1, KCNAB1, KCNQ1DN, KIF22, KIR3DS1, KLF8, KPNA3, KRAS,
KRIT1, KRT13, LHX5, LIMA1, LIMD1, LINC00260, LINC00574, LMAN1L, LOC100508797, LOC51145, LRRC41, LRRC75B, LRRFIP2, LRRTM2, MAGEB3, MAP2K2, MAP4K2, MAP4K5, MCHR1, MCM3AP, ME2, MED15, MED16, MEG3, MERTK,
MGAT4B, MKS1, MLEC, MPHOSPH9, MPP3, MRE11, MS4A5, MTERF4, MTMR7, MTMR8, MYEF2, MYL3, MYO3A, N4BP2L2-IT2, NDUFA3, NDUFS2, NECTIN3, NF1, NIN, NOP14-AS1, NOX3, NPEPL1, NR2C1, NR3C1, NSF,
NSUN7, NUFIP1, NYNRIN, OAZ2, OPRM1, OR11A1, OR5I1, OSBP2, OTULINL, OXA1L, P2RX3, P2RY4, PADI3, PARP2, PCDH11X, PCDHGA11, PCMT1, PDZD7, PGAM2, PGM5, PGRMC1, PHLPP1, PHOX2B, PLLP, PLSCR1,
PNLIP, POLDIP3, POU3F1, PPIL2, PPP1R14D, PPP2R5A, PRKCD, PRO2012, PRSS1, PSMC3, PSME1, PURG, RABEP2, RAD54B, RBM6, RFX3, RHOBTB2, RND3, RNF41, RPL13, RPL3, RPS6KA4, RPS6KA6, RTF1, SCUBE3,
SEMA3C, SENP2, SEPTIN8, SERPINB13, SETD5, SHMT2, SHPK, SLC13A1, SLC17A4, SLC22A2, SLC25A17, SLC25A30, SMARCAL1, SMR3A, SNAPC4, SNRNP27, SOCS3, SORBS3, SOS2, SPACA1, SRC, SRD5A1, SRSF5, ST8SIA2, STK25,
SUPT6H, SYNGR1, TAF7L, TCF3, TECTA, TEX10, TEX12, TEX13A, TFF1, THEMIS2, THRB, TIPRL, TLE1, TLK2, TM7SF3, TMEM109, TMEM204, TMSB15A, TNFRSF11A, TRABD, TRAK2, TRAV8-3, TRIP4, TRMT13, TRMT9B,
TTBK2, TTTY14, TUBA8, TUBGCP5, TYRO3, UBC, UBE2D1, USP49, UTY, VARS1, VN1R1, WDR43, XRCC1, YWHAH, ZFP36L2, ZMYM4, ZNF132, ZNF154, ZNF197, ZNF280B, ZNF324, ZNF41, ZNF550, ZNF780B, ZSWIM1
